IREB2
Homo sapiens, Harmonizome dataset CM4AI KOLF21J CRISPRi Gene Perturbation Atlas

iron-responsive element binding protein 2.  (NCBI Entrez Gene Database, 3658)

Set type: gene perturbation
Association: gene-gene perturbation associations by differential expression of gene A following perturbation of gene B
Measurement: gene expression by RNA-seq

Increased expression (265):
DDX47, SOX18, PCDHGB3, RRAD, C8orf48, DUSP15, TMEM191B, CSTL1, PAX6, GFAP, GDNF, RSPO3, RPE65, PON3, CELF6, HHEX, RAET1E, NTRK2, SRPX2, HLF, SLC6A18, INHBC, FGF21, CDH5, PPP3R2,
SLC26A9, XAF1, TNFSF10, GYPB, CC2D2B, MMP28, PRDM16, SLC39A12, LGALS4, KLLN, PODNL1, SPACA5, HIC1, PRDM8, GAD2, TIE1, EPHB3, TBATA, NAA11, PBOV1, MYOM3, ARSF, GFI1, BIRC3, GSG1,
OR2AJ1, CRX, RLN1, F2, TMEM89, COPZ2, CLCF1, RPS21-DT, YPEL4, AANAT, ALX3, FMO3, CEACAM8, RSPH4A, LMNTD2, LOC114841035, NHLH1, WNT16, OR52E5, LY6H, SEPTIN14, CCN3, H2BK1, LOC122526780, LOC124904542,
SMIM45, GREP1, H4C12, SMIM43, SMIM35, IHO1, CFAP157, CCN5, VEGFD, KCND3, FAM228A, LAMA4, SP140, GOLGA6L4, DSG1, CHRD, IRF4, MAGEB1, CFAP99, MAP1LC3C, NKX2-2, ACOT1, ZNF436, OR2A2, AMHR2,
NPIPB9, ABCA9, GATA4, LTB, LRRC72, TIMD4, IL1R1, SAA2, PCK1, CDKN2A, SLC12A3, C1QTNF1, HAPLN2, OR2A1, RNASE6, GFI1B, FAM222A, HOGA1, TIGD3, KLF4, KAZALD1, PLET1, FAM177B, NPBWR1, MAB21L2,
IRGM, TAT, S100Z, CXCR5, ABCG8, RSAD2, IL40, NOG, TUBA8, DNAH12, LCNL1, CLDN34, MAMDC4, AQP6, CXCR4, KCNN4, ISL2, GPR62, PLCD4, SEL1L2, NOTCH4, ADCY4, DKK1, TEX26, SLC17A3,
GOLGA8N, GOLGA8Q, GCNT3, OR14J1, NR5A1, IL19, CHI3L2, CER1, THBD, ANKS4B, FBXO47, KCNV1, TG, TF, TPPP2, CRHBP, OR52N2, CCDC152, SLC51B, TMIGD2, ANKRD33, SUN2, LOXL4, GALNT5, ABCA13,
PLGLB2, EPO, TMEM88, CMPK2, FOXG1, CEACAM21, ROM1, RP1, OR2C3, MMP12, FGF16, OR13A1, FOXP2, TAS2R40, CABP7, LRRC32, PCDHGA11, TFAP2D, SOST, CPO, RBM15B, GNG8, RORC, LKAAEAR1, RHBG,
TOPAZ1, CALML3, MYOCD, PRCD, TENT5C, NUTF2, KIF24, SLC25A42, OBSCN, CTBS, IDH3G, SMAD2, FUT3, HLA-DPA1, APLP1, TMED8, KLHDC10, EFHD2, SEPHS2, GHITM, ATP6V1B2, DGKE, PSMB1, EMILIN2, GOLGA6L7,
GIP, UQCRHL, CCDC178, GATC, PDE6B, UBR4, PTTG1IP, CKMT1B, NAA20, DPP3, SAXO2, NSD2, C17orf113, MUC3A, TACC1, NAXE, NDUFA6, ARID3B, P4HA1, RBMX2, DESI2, ADGRA3, NUDCD2, INO80, FIP1L1,
C8orf82, HS6ST3, PRSS16, CYBC1, MYH9, HEG1, WDCP, SAMD4A, SIRAL1, CDCA2, IGFBP4, SLC25A39, LGALS1, VRTN, SLC25A22

Decreased expression (112):
- B3GNT3 (UDP-GlcNAc:betaGal beta-1,3-N-acetylglucosaminyltransferase 3)
- NOS3 (nitric oxide synthase 3)
- GJA9 (gap junction protein alpha 9)
- WEE2 (WEE2 oocyte meiosis inhibiting kinase)
- C5orf58 (chromosome 5 open reading frame 58)
- AMBP (alpha-1-microglobulin/bikunin precursor)
- ACTA1 (actin alpha 1, skeletal muscle)
- ERICH6 (glutamate rich 6)
- CCK (cholecystokinin)
- GJA4 (gap junction protein alpha 4)
- MAPK8IP2 (mitogen-activated protein kinase 8 interacting protein 2)
- THEM5 (thioesterase superfamily member 5)
- ZNF341 (zinc finger protein 341)
- GLRA3 (glycine receptor alpha 3)
- ADAMTSL2 (ADAMTS like 2)
- PSTPIP1 (proline-serine-threonine phosphatase interacting protein 1)
- CARD14 (caspase recruitment domain family member 14)
- LANCL3 (LanC like family member 3)
- KCNK13 (potassium two pore domain channel subfamily K member 13)
- TGM2 (transglutaminase 2)
- AQP4 (aquaporin 4)
- ELFN1 (extracellular leucine rich repeat and fibronectin type III domain containing 1)
- PYCR3 (pyrroline-5-carboxylate reductase 3)
- SLC7A14 (solute carrier family 7 member 14)
- ELFN2 (extracellular leucine rich repeat and fibronectin type III domain containing 2)
- GPR61 (G protein-coupled receptor 61)
- PRSS50 (serine protease 50)
- GIPC3 (GIPC PDZ domain containing family member 3)
- ITGA10 (integrin subunit alpha 10)
- GPX2 (glutathione peroxidase 2)
- MAP2K5-DT (MAP2K5 divergent transcript)
- POGLUT3 (protein O-glucosyltransferase 3)
- HSD17B1 (hydroxysteroid 17-beta dehydrogenase 1)
- C7orf57 (chromosome 7 open reading frame 57)
- STAC2 (SH3 and cysteine rich domain 2)
- CSGALNACT1 (chondroitin sulfate N-acetylgalactosaminyltransferase 1)
- UBE2QL1 (ubiquitin conjugating enzyme E2 QL1)
- RUNDC3B (RUN domain containing 3B)
- DGAT2 (diacylglycerol O-acyltransferase 2)
- B4GAT1-DT (B4GAT1 divergent transcript)
- ATAD3C (ATPase family AAA domain containing 3C)
- ZNF160 (zinc finger protein 160)
- ZDHHC7 (zDHHC palmitoyltransferase 7)
- DMD (dystrophin)
- CFAP58 (cilia and flagella associated protein 58)
- NCS1 (neuronal calcium sensor 1)
- LOC102723564 (E3 ubiquitin-protein ligase HERC2-like)
- SRSF10 (serine and arginine rich splicing factor 10)
- ORC3 (origin recognition complex subunit 3)
- LRIF1 (ligand dependent nuclear receptor interacting factor 1)
- SLC1A3 (solute carrier family 1 member 3)
- DDX43 (DEAD-box helicase 43)
- CCDC88B (coiled-coil and HOOK domain protein 88B)
- KCTD3 (potassium channel tetramerization domain containing 3)
- CHST2 (carbohydrate sulfotransferase 2)
- MUC4 (mucin 4, cell surface associated)
- TSHR (thyroid stimulating hormone receptor)
- DR1 (down-regulator of transcription 1)
- NIF3L1 (NGG1 interacting factor 3 like 1)
- TRMT112 (tRNA methyltransferase activator subunit 11-2)
- FTL (ferritin light chain)
- HBEGF (heparin binding EGF like growth factor)
- PAICS (phosphoribosylaminoimidazole carboxylase and phosphoribosylaminoimidazolesuccinocarboxamide synthase)
- SPATA24 (spermatogenesis associated 24)
- RTN4IP1 (reticulon 4 interacting protein 1)
- FAM110D (family with sequence similarity 110 member D)
- C16orf96 (chromosome 16 open reading frame 96)
- E2F1 (E2F transcription factor 1)
- CRABP1 (cellular retinoic acid binding protein 1)
- ENTPD7 (ectonucleoside triphosphate diphosphohydrolase 7)
- RIOX1 (ribosomal oxygenase 1)
- POMT2 (protein O-mannosyltransferase 2)
- BCAT1 (branched chain amino acid transaminase 1)
- TAF4 (TATA-box binding protein associated factor 4)
- DIO2 (iodothyronine deiodinase 2)
- NDUFB4 (NADH:ubiquinone oxidoreductase subunit B4)
- TRPC3 (transient receptor potential cation channel subfamily C member 3)
- IKZF2 (IKAROS family zinc finger 2)
- FGD1 (FYVE, RhoGEF and PH domain containing 1)
- RITA1 (RBPJ interacting and tubulin associated 1)
- XRCC1 (X-ray repair cross complementing 1)
- RBMX (RNA binding motif protein X-linked)
- LIMK2 (LIM domain kinase 2)
- PPIG (peptidylprolyl isomerase G)
- SPDYE17 (speedy/RINGO cell cycle regulator family member E17)
- ABCG2 (ATP binding cassette subfamily G member 2 (JR blood group))
- VSTM4 (V-set and transmembrane domain containing 4)
- VWC2L (von Willebrand factor C domain containing 2 like)
- C16orf54 (chromosome 16 open reading frame 54)
- F13A1 (coagulation factor XIII A chain)
- NLRC4 (NLR family CARD domain containing 4)
- NINJ2 (ninjurin 2)
- UTRN (utrophin)
- ACHE (acetylcholinesterase (Yt blood group))
- IFIH1 (interferon induced with helicase C domain 1)
- GLOD4 (glyoxalase domain containing 4)
- UBIAD1 (UbiA prenyltransferase domain containing 1)
- FMO5 (flavin containing dimethylaniline monoxygenase 5)
- RANBP2 (RAN binding protein 2)
- ZNF841 (zinc finger protein 841)
- GYPC (glycophorin C (Gerbich blood group))
- PSENEN (presenilin enhancer, gamma-secretase subunit)
- AARD (alanine and arginine rich domain containing protein)
- LXN (latexin)
- MLST8 (MTOR associated protein MLST8)
- BTBD10 (BTB domain containing 10)
- SIVA1 (SIVA1 apoptosis inducing factor)
- HSCB (HscB mitochondrial iron-sulfur cluster cochaperone)
- VPS53 (VPS53 subunit of GARP complex)
- HOMER3 (homer scaffold protein 3)
- PTMA (prothymosin alpha)
- VRK2 (VRK serine/threonine kinase 2)
